Organism: Homo sapiens
Source: Enrichr library LINCS L1000 Chem Pert Consensus Sigs
Set type: genes differentially expressed after treatment with a drug or compound
Resource: https://maayanlab.cloud/sigcom-lincs/#/Download

Up-regulated or higher (250):
ABCA8, ABCB1, ABHD17B, ACTA2, ACTB, ADAMTS5, ADD3, ADGRL2, ADIRF, ADRB2, AHR, AKAP12, AKAP7, ALB, ALPL, ANPEP, ANXA1, ANXA2, AOX1, ARG1, ARHGEF6, ARPC5, ASS1, ATP5F1C, ATP5MG,
ATP8A1, ATP8B1, ATP8B4, BAMBI, BBOX1, BHMT2, BSPRY, CA4, CASP2, CCNB1, CCNF, CD200, CD302, CD69, CDH1, CEACAM1, CHRDL1, CITED2, CKS2, CLDN8, CNN3, COBL, COG7, COX6A1, COX7A2,
COX7B, COX7C, CPE, CRABP1, CRABP2, CRHBP, CRYAB, CRYBG1, CTSG, CX3CL1, CXADR, CXCL12, CXCL14, CXCL6, DAXX, DAZAP2, DCLRE1C, DEFB1, DIAPH2, DMAC2L, DNASE1L3, EAF2, EDN3, EDNRB, EFHD1,
EIF2S3, EIF5A, ELF5, ENO1, ENPP2, ESR1, F2R, F2RL1, FABP1, FABP5, FHL1, FKBP5, FLT3, FOXC1, FSTL1, FTO, GALNT3, GATM, GJA1, GMDS, GMFG, GNAI1, GNAS, GPM6B, HAL,
HGF, HIGD1A, HILPDA, HINT1, HLA-B, HMGB3, HMOX1, HOPX, HSP90AA1, HSPD1, ID1, ID3, ID4, IFI6, IFIT1, IFIT3, IFITM1, IFITM2, IGF2BP3, IGFBP5, IMPA2, IRX5, ISG15, ITM2C, KBTBD11,
KCNJ16, KLF4, KPNA2, KRT1, KRT14, KRT15, KRT5, LDB2, LEPR, LSM3, LSM5, MAMLD1, MAP2K6, MARCKS, MATN2, MDFIC, MIF, MPO, MSRA, MT1E, MT1F, MT1G, MT1H, MT1HL1, MT1X,
MT2A, MXRA7, MYLK, NEBL, NFKBIE, NPIPB3, NPM1, NPY1R, NR2F1, OASL, OSBPL1A, OSTF1, PAH, PAK1, PCK1, PCOLCE2, PCP4, PDE4B, PDIA3, PDZK1, PEBP1, PGAM1, PHLDA1, PLK2, PLPBP,
PLSCR4, POLG2, PON2, PPA1, PRDX2, PRIM2, PRPF4, PSMA2, PSMB3, PSMB8, PSMB9, PSMD4, PSME1, PTGER4, PTN, PTX3, PXMP2, QRSL1, RAB11FIP1, RAP1B, RASA4, RBBP4, RBBP8, RCAN1, RNASE3,
RNF125, RNF128, ROPN1B, RPL35, RPL36, RPS26, RPS6KA2, S100A2, SATB2, SCAMP1, SELENOP, SERPINA5, SET, SGPP1, SIRT3, SLC27A2, SLC6A14, SNCA, SNRPD2, SOSTDC1, SOX10, SPARC, SPATS2L, SPINK2, SSR3,
SST, STX3, SUV39H1, TARBP1, TBCA, TBL1XR1, TENT5A, TF, TFDP1, TFPI, TGFBR2, TMEM47, TOX, TRAPPC3, TRIM22, TRMT2B, TUBB2A, TUBB2B, TYRP1, VPS35, WFDC1, ZG16, ZNF107, ZNF652, ZNF721

Down-regulated or lower (247):
ABCC10 ACADVL AEBP1 AGR2 ALDH1A1 ALDH2 ALDH3A1 ALOX15B ALOX5 AMPD1 ANKRD10 ANXA3 APOC1 ARAP1 ARHGEF12 ASPN ATP2A3 ATP6AP1 ATP9A AXL B4GALT3 C1QA C1QB C3 C3AR1
C5AR1 CARMIL1 CASP10 CCL20 CCNB2 CCR2 CD14 CD163 CD1E CD300A CD4 CD44 CD55 CD86 CEACAM5 CEACAM6 CEBPB CES1 CKM CLGN CNPY3 COL10A1 COL5A1 COMP CRISP3
CRISPLD2 CSF2RB CTSL CYBB CYP4B1 DAPK1 DCHS1 DEPP1 DNAJA3 E2F2 EFR3A EHD2 ELOVL5 EMP3 ENO2 EPHB2 EXT1 FABP6 FADS1 FADS2 FBLN1 FCER1G FCGR2A FCGR2B FCGR2C
FKBP4 FPR1 FPR3 FTH1 FUCA1 FYB1 GABRE GADD45A GCLC GDF15 GEM GFPT2 GPNMB GPRC5A GPX2 GREM1 HLA-DMB HOXB2 HOXB6 HPSE HSPB7 ICAM2 IL7R INHBA INPP5A
ISLR ITGAM ITGB2 ITPR3 KCNK3 KCNN3 KDM7A KIF5B KLHL41 KMO LAMC2 LEF1 LGR5 LIMS1 LONP1 LOXL2 LPAR2 LRIG1 LRRC15 LTBP1 LYZ MAN2A1 MAN2C1 MB MCUB
MGLL MICAL2 MMP1 MMP11 MMP7 MN1 MORC4 MOXD1 MPP1 MSLN MTRR MTUS1 MYBPC1 MYBPC2 MYH2 MYL1 MYL2 MYOF MYRF NADK NAXD NBL1 NIT1 NNMT NOS3
NQO1 NR0B1 NUAK1 NUDT9 NUPR1 NXN PCDH17 PDE4DIP PDLIM3 PDLIM5 PEX11A PFKM PGC PGGHG PIEZO1 PLA2G4C PLA2G7 PLD3 PMEPA1 PMP22 PPOX PRKCQ PTP4A3 PXN RAB20
RAMP1 REEP1 REG1A RELB RIN2 RNASE1 RNH1 RPS6KA5 RTN1 S100A8 S100A9 SCD SCGB1A1 SEC24C SFRP4 SH3TC1 SHB SLC12A7 SLC1A4 SLC20A1 SLC24A3 SLC35D1 SLC39A4 SLC3A2 SLC7A11
SLC7A5 SLC7A7 SLCO4A1 SLN SMC1A SMOX SMYD3 SNAP25 SOCS1 SPAG1 SPON2 SPP1 SQLE SRC SRD5A1 STEAP3 SYNGR2 TAX1BP3 TBC1D8 TBC1D9 TES TGFBI TGM2 TIMM9 TLR5
TM9SF3 TMBIM1 TMC5 TNFRSF21 TNNC1 TNNC2 TNS1 TPPP3 TPSAB1 TPSB2 TREM2 TRIB3 TSC22D1 TSPAN15 TSPYL5 TULP3 UAP1 UCP2 UPF1 UPK1B VEGFA VSIG4

Gene list: Urea
